Set: BRD-K85977749
Species: Homo sapiens
Database: Harmonizome dataset LINCS L1000 CMAP Chemical Perturbation Consensus Signatures
Set type: small molecule perturbation
Association: gene-small molecule associations by differential expression of gene following small molecule perturbation
Measurement: gene expression by L1000 assay

Increased expression (206):
CXCL3, WIPI2, CDC34, RECQL4, C5AR1, RBM38, H2AX, CXCL5, ATP5MF, DPM3, PPIE, MDH2, NME1, GDF15, CSN1S1, VPS11, RAG1, RERGL, IFNB1, MYT1, POLD2, DDX4, MMP1, POLR1D, GCLC,
GNAZ, TSKS, H2AC25, GALE, H1-0, LRRC14, CHST12, CHMP4A, REG1A, DPYSL4, KLRD1, TRAPPC9, ATP6V1F, CFAP69, CCNB2, S100P, POP7, MYL1, FAM90A1, GPR18, GRM5, GRK3, MCM7, MAGEB2, POLR2L,
EPB42, DCAF11, KCNE4, PGK2, REG3A, VRK1, ZPBP, NUDT1, UROD, ALAS2, PSMD13, TKTL1, VDAC3, TMEM158, RSRC1, COPS7A, INTS6, SHCBP1L, ATP5MG, LINC00339, INTS15, OLFM4, AHSP, IL1RN, CHD8,
GPR6, IL1B, GMPR, SPAM1, DNAAF1, AURKA, HMGB1, NUP133, SEC61G, PKIG, HMBS, UBXN6, DRAP1, ATG2A, ATP5F1E, KRAS, PLAUR, NMU, RPS28, SDC1, RAE1, LOC283683, ZNF148, GNLY, RPL36,
PRPS1L1, SERPINE2, PPP1R2C, ANKMY2, ELSPBP1, GID8, REG1B, FBXL14, MTF2, INCENP, PYHIN1, SETD2, IFT54, ADGRF1, UQCR10, CPNE1, ZC2HC1C, SLC4A1, ADM, REEP2, CXCR3, PSMA4, NCAM1, LDHC, EIF3B,
PRF1, FOXN2, FOXO3, TRAPPC6A, GOLGA8A, MMP9, GSS, PMAIP1, MAGED1, CDK8, WTAP, ST8SIA3, FRK, CEP131, HRK, CHIA, RELN, DYNLRB1, CD68, CCR6, EIF5A2, S100A13, ARIH2, WRAP73, CILP,
MUL1, CABYR, DPP6, SFI1, AIPL1, HBD, MYO16, PTGDR, ERI2, MRPL40, MTCH2, MYCL, ECSIT, CGREF1, STAG3L4, TMCO1, IL7R, S100A8, ADPGK, SP4, KDELR2, KCNJ16, CBLIF, NUDCD3, SPTA1,
PSMC1, SLC2A8, GNA12, ZFP64, NUP155, SIKE1, TFAM, DEPDC1, TYROBP, DUSP4, TEAD1, TPD52L2, SHOX2, AKAP10, ITM2B, RRM2, PCP4, RALY, DMTN, FECH, FAM76A, TPM1, PARN, TSPAN4, QSOX1,
PPP2R3C, KLF2, ORC5, ALPG, ZNF34, C1orf174

Decreased expression (244):
TNFAIP1, RPS23, SLC26A2, POGK, MAN2A1, RPS10, AP3B1, MCCC2, TET3, CHST3, ERAP1, STX2, MDFIC, MBTPS1, DOCK2, F8, DST, LPO, MELTF, CDK2, UBE3B, PAM, SEM1, CHD9, CYB561,
PALMD, PIP4K2B, RBM34, TOX, NPR3, NREP, NACA, FLVCR2, RAB3GAP2, ACLY, HNRNPAB, MACF1, RPL6, P2RX4, DOCK10, USP6NL, FTO, DMXL1, PIEZO2, FBXW2, ITSN1, EHBP1, LMO1, CYB5R2, SNX7,
WDR7, ALDH7A1, LIG3, NF1, RTN4, WNT10B, TRAPPC10, TAF6L, CTNNA1, ZEB1, RPS18, FEZ2, ABCA6, JPT2, RPL27A, RANBP2, ARID4B, RAP1A, ITPKB, RORB, RPLP0, MYO1D, ABI2, NAT2, KDELR3,
SEPTIN8, PSMD7, ENPP2, GRAMD2B, HSPA4, YTHDC2, DOCK1, PDS5A, ALPP, WWC3, RAB21, IL17RC, CDK20, MATR3, ERC2, ITFG1, FRYL, SLC43A3, PAFAH1B1, SYNE3, SLC39A8, UFC1, FKRP, SEC63, ITPRID2,
HMGCS2, YIF1B, RPL31, EXOC2, ADCY7, SART3, ICAM3, H2AZ2, IQGAP1, TSHZ2, SS18, PSMB8, ALDH18A1, STX6, AVPR1A, FANCE, EPB41L4B, SMR3A, TNFRSF4, RPL7A, ATP2A2, PLXNA3, TDP1, MECP2, LTA,
CST5, MCPH1, CLIC2, RAD50, PRR4, PGS1, APBB3, ZNF614, GGCX, IL21R, DCAF6, ARID5B, RPL41, TAC3, RPL32, ITSN2, TRPM6, ABCG1, ECHDC1, DDAH2, FAM20B, TESK1, SH3BP5, SFTPA2, UBE2K,
TSPAN3, MTR, PTPN14, SOCS1, IL36G, DDX5, RAB35, TRAF1, MTMR2, PGAP1, CFDP1, FAIM, PIGR, DAP, DNAJA1, SERPINA6, STAT1, COL4A2, OLFML3, RBM39, MEIS1, PCBP1, SEC14L1, RHOBTB1, UBR5,
ANKFY1, FLOT1, DVL3, NOAZFP, ARMCX3, CHD1, UBL4A, TCP11L1, UBXN4, ASH1L, TM2D3, EEF1B2, ALDH6A1, NAA35, PPP2CA, ROCK2, PXDN, FAM222B, MINDY3, HIP1, MED12, MDN1, SLC35E1, ERC1, FKTN,
GSTA1, TBCE, SLC13A2, SPAG7, CYLD, LRAT, RARA, TPBG, RPS24, GRB14, EEA1, MPDZ, GRB10, BUB1B, GDPD2, HDGFL3, HMGN5, SYNJ2, NIN, PJA2, GALNT10, MAN1A2, MYH10, SLC7A6, DELE1,
NDST1, GNA14, IL10, FMR1, TJP2, STAG1, GCGR, RARG, HNRNPH3, FCN3, BCLAF1, MBL1P, NCBP1, UBE2G1, TRIM22, RPL4, ADAM23, ZDHHC6, ATXN2
